# A549 DECITABINE 10UM 72H

Organism: Homo sapiens
Source: Enrichr library Sciplex Drug Perturbation Signatures 2025
Set type: genes differentially expressed after treatment with a drug or compound
Resource: https://jaspar.elixir.no/

Up-regulated or higher (500):
ABCA1 ABCB9 ABCC4 ABHD17C ABTB2 ACBD3 ACBD6 ACER2 ADGRA3 ADNP AEBP2 AFF4 AGFG1 AK1 AKAP12 AKAP9 AKT3 ANKLE2 ANKRD12 ANXA11 AP2B1 AP3D1 APLP2 ARFGAP3 ARFGEF2
ARHGAP12 ARHGAP21 ARHGAP26 ARHGAP42 ARIH1 ARPC2 ASH1L ATP2B1 ATXN10 ATXN2 BACE2 BAIAP2L1 BAZ1A BICD1 BIRC6 BMERB1 BMPR2 BPTF BRAF BRD4 BTAF1 BTRC C2CD5 CACNA1D CAMK1D
CAMKMT CANX CAPZA1 CATSPERB CATSPERG CCAR1 CD55 CDC42SE2 CDK12 CDK13 CDK19 CDK6 CEMIP CEMIP2 CERT1 CHGB CHST11 CLASP2 CMSS1 CNOT4 COG5 COL26A1 CP CPEB4 CPLANE1
CPPED1 CREB1 CREBBP CRIM1 CRK CRLS1 CRY1 CTBP2 CTNNA1 CTSB CUL3 CUL5 CUX1 CYP20A1 DCAF5 DENND4A DENND4C DENND5B DHX57 DIP2B DLG1 DNAAF9 DNAH7 DNAJC1 DNAJC3
DOCK5 DPY19L1 DSCAML1 DSPP DST ECPAS EEPD1 EFNA5 EGLN1 EIF2AK2 EIF4E2 ELOF1 EML4 ENAH EPAS1 EPC1 ESCO1 ESYT2 ETV6 EVA1C EVI5 EVL FA2H FAF1 FAM107B
FAM13B FAR1 FBN2 FBXO11 FGFR1 FHL2 FLVCR1 FNBP1 FNDC3A FNDC3B FOCAD FRS2 FSTL3 FYCO1 GAB2 GALNT15 GCC2 GDNF GFPT1 GGA2 GGNBP2 GLDC GLG1 GLI2 GMDS
GNB1 GNE GNGT1 GOLGA2 GOLGA3 GOLGA4 GOSR1 GPAT3 GPCPD1 GPRIN3 GRAMD1A GRB10 GRK5 GSE1 GSK3B GSPT1 GSR HECTD1 HERC2 HIPK3 HM13 HOOK3 HPCAL1 HPN HSP90B1
HUWE1 IBTK IFT81 IGF2BP2 IGFBP3 IL15 INO80 INO80D INTS10 IPO9 IQCJ-SCHIP1 ITCH ITGA2 ITGB4 ITGB5 JMJD1C KANSL1 KCMF1 KCNK1 KDM2A KDM4C KIAA1671 KIF13B KIFAP3 KMT5B
LANCL1 LARGE1 LARP1 LCLAT1 LCOR LGR4 LIMCH1 LIMS1 LMBR1 LPGAT1 LPIN2 LRMDA LRP8 LRRFIP1 LTBP4 MACF1 MAP2K1 MAP2K4 MAP3K2 MAP4K3 MAP4K4 MAP7 MCU MDM2 MEIS2
METTL25 MFSD12 MGAT5 MSI2 MTCL1 MTCL2 MTDH MTHFD1L MTMR1 MUC1 MUC13 MUC16 MUC2 MUC5AC MUC5B MVP MYO18A MYO1D MYO1E MYO6 N4BP2 NAP1L1 NBEAL1 NCOR1 NCOR2
NDUFS1 NEB NEBL NFX1 NHSL1 NINL NKTR NOSTRIN NPAS2 NPC1 NPEPPS NR2C1 NR2C2 NR3C1 NRF1 NRG1 NRIP1 NRP1 NTN4 NUAK1 NUCB2 NUDCD3 NUFIP2 NUP98 OPA3
OPHN1 ORAI2 OSBPL10 OSBPL8 PAFAH1B1 PAPPA PAPSS2 PARD3 PBX3 PCCA PCYT1A PDE8A PDIA3 PDIA4 PDIA5 PDXDC1 PEAK1 PELI1 PFKP PHLPP1 PHTF2 PHYKPL PIAS1 PICALM PIGB
PIGL PIK3C2A PITPNC1 PLA2G4A PLEKHA7 PLEKHH2 PLPP3 PMEPA1 PPFIA1 PPFIBP1 PPIB PPIG PPP2CB PPP2R5E PPP3CA PRAG1 PRKAR2A PRKCA PRNP PRPF3 PRPF40A PRSS23 PSMD1 PSMD11 PSME4
PTBP2 PTBP3 PTDSS2 PTGES2 PTGS2 PTPN4 PTPRK PTPRM PXMP2 PYGB QRICH1 RAB10 RAB11FIP1 RAB1A RAB31 RAB6A RABGAP1 RAP1GAP2 RAPGEF2 RARRES1 RASA2 RASAL2 RBPMS RDX RERE
REV3L RFX7 RHEB RHPN2 RIMKLB RNF103-CHMP3 RNF111 RNF115 RNF24 RPL28 RPS16 RPS19 RPS6KA3 RRBP1 SAMD8 SCARA5 SCFD1 SCMH1 SEC24D SEC31A SEC63 SENP6 SEPTIN9 SERINC5 SETD2
SFMBT2 SFTPA2 SGPP1 SHLD1 SHLD2 SHTN1 SIK3 SIPA1L3 SIRT1 SLC16A1 SLC17A5 SLC22A3 SLC23A1 SLC25A16 SLC25A21 SLC35F3 SLC35F5 SLC39A11 SLC39A9 SLC44A1 SLC4A7 SLC7A2 SMAD2 SMC5 SMG6
SMOX SMURF1 SMYD3 SNX6 SOS1 SOX4 SPINT2 SPTBN1 SRGAP1 SRPK2 SRSF4 SSBP3 ST3GAL1 STAT3 STK39 STRBP STRN3 SVIL SYMPK SYNE2 SYNRG TACC2 TAF7 TAFA5 TANC1
TANC2 TAX1BP1 TBC1D5 TBC1D8 TCF12 TCF25 TCF7L2 TCP11L1 TESC TFPI2 TGFBI TGFBR2 THSD4 TIGAR TJP1 TLE1 TM4SF4 TM7SF3 TMC5 TMC7 TMEM165 TMEM263 TMPRSS4 TNPO3 TNRC18
TOGARAM1 TPST1 TRAPPC9 TRERF1 TRIM24 TRPC4AP TSC22D2 TSG101 TSPAN14 TTC3 TXNDC11 UBE2K UBE3A UBE3C UBE4B UBXN4 UEVLD UIMC1 URB1 USP15 USP25 USP32 USP34 USP36 USP9X
UTRN VAV2 VMP1 VPS54 WAC WDR33 WDR41 WDR72 WIPI1 WSB1 WWC1 XRN1 ZBTB38 ZFAND3 ZFHX3 ZFP36L2 ZFR ZFYVE9 ZMAT4 ZMIZ1 ZMYM2 ZMYND8 ZNF274 ZNF638 ZZEF1

Down-regulated or lower (499):
ABCC1, ABCC2, ABCC3, ABTB3, ACACA, ACLY, ACTN4, ACTR3, ADAM17, ADGRL2, AGR2, AHNAK2, AKAP10, AKR1B1, AKR1B10, AKR1C1, AKR1C2, AKR1C3, ALDH1A1, ALDH3A1, AMFR, ANK3, ANKRD30A, ANKRD44, ANO6,
ANP32A, ANXA1, ANXA2, ANXA4, AOPEP, AP1G1, AP2A2, AP2S1, APTX, ARF4, ARHGAP18, ARHGAP24, ARHGAP35, ARHGAP9, ARHGDIA, ARHGEF12, ARHGEF28, ARID1A, ARID2, ARIH2, ARL15, ARRB1, ASAP1, ASPH, ASPM,
ATE1, ATP1B1, ATP7A, ATRAID, ATRX, ATXN7L1, AUP1, B4GALT5, BAZ1B, BAZ2B, BCL2L1, BICC1, BICDL1, BRCA1, BRI3BP, BRIP1, BSG, C1QBP, C5, CA12, CACNA2D1, CALM1, CALR, CAMK2D, CASP8AP2,
CBX5, CCDC142, CCDC191, CCDC57, CCDC88A, CCNI, CD151, CD44, CDC25C, CDC42BPA, CDKAL1, CELF1, CELSR1, CENPF, CENPK, CEP112, CEP295, CFLAR, CHCHD3, CHMP1A, CLDN2, CLIP1, CLIP2, CLSTN1, CLTA,
CLU, CMIP, CMTM4, CNKSR3, CNNM1, CNTN1, COL5A2, CORIN, COX6A1, COX7C, COX8A, CPLX2, CPNE4, CRADD, CSRP1, CSTPP1, CTTN, CUEDC1, CWF19L1, CYP24A1, CYP4F3, CYRIB, DCAKD, DCBLD2, DHDDS,
DIAPH1, DIAPH2, DIAPH3, DIXDC1, DLG5, DMTN, DMXL2, DNAJC22, DNAJC5, DNM1, EAPP, ECI1, EDN1, EEF1D, EEF2K, EHBP1, EIF3A, EIF4G1, EIF4G3, ELF3, ELMO1, ELP4, ENO1, EPB41L4A, EPHX1,
EREG, ESCO2, ETFA, EXOC4, EXOG, FADS2, FAM120A, FAM168A, FANCC, FARS2, FBXL17, FBXL20, FBXO17, FBXO46, FDPS, FHIT, FKBP10, FLNA, FLNB, FN1, FOSL1, FOXA2, FRAS1, FTH1, FTL,
FUT8, FXYD5, GALM, GAPDH, GBE1, GCLC, GKAP1, GLS2, GNA11, GNPDA1, GOLM1, GOLPH3L, GPATCH8, GPC6, GPR135, GPR39, GPX2, GRB2, GRN, GSTCD, HACD3, HAUS1, HDGF, HECW1, HGD,
HIF1A, HJURP, HMGCS1, HMGXB4, HNRNPU, HOXB3, HRNR, HSP90AA1, HSPA5, IGF1R, IGF2BP1, IGFBP4, IGSF1, IGSF11, IMMP2L, IQGAP2, IRS2, ITGB1, JOSD1, JPT1, JUP, KATNIP, KDELR1, KIAA0319, KIAA1958,
KIF13A, KIF18B, KIF4A, KIF5B, KLHDC10, KLHDC4, KMT2A, KNTC1, KPNB1, KRCC1, KRT18, KRT7, KRT8, KRT81, KYNU, LAPTM4B, LDAH, LDHB, LIMD1, LIPH, LITAF, LMAN2, LMNA, LOC112694756, LONP2,
LRP1B, LRRC28, LTBR, LUC7L, LYRM4, MACROD1, MAP2K5, MAP3K13, MAP3K14, MAP3K20, MAP3K3, MAST4, MBD4, MBD5, MBTPS1, MDFIC, MED13L, MEGF8, MEGF9, MIA2, MKI67, MKLN1, MLLT10, MORC4, MPG,
MPRIP, MRTFB, MTHFD1, MTUS1, MUSK, MVD, MYO10, N4BP2L2, NAMPT, NBEA, NCAPD2, NCOA2, NCOA7, NDUFS6, NEIL3, NFAT5, NFE2L2, NFIA, NHP2, NIPA1, NOTCH3, NQO1, NR6A1, NRCAM, NRDC,
NSD2, NTRK3, NUAK2, NUCKS1, NUDC, NUMB, NUP133, OSGIN2, P3H4, PA2G4, PARG, PARP1, PCDH9, PCDHB16, PCGF6, PCYOX1, PDE3A, PDE4B, PDE4D, PDE7B, PDLIM5, PDSS2, PDZD8, PFKFB3, PHF14,
PHF21A, PHGDH, PIGF, PIK3C2B, PIKFYVE, PKM, PLCB4, PLCE1, PLCH1, PLCXD3, PLEC, PLEKHA6, PNN, PNPLA7, POLG2, POLK, POLR2L, PON2, POTEF, PPP1R21, PRC1, PRDX1, PRELID2, PRIM2, PRKCSH,
PRKDC, PRRC2C, PSMB5, PSMC4, PSMD6, PSPH, PTGES3, PTGR1, PTMS, PTP4A1, PTPN12, QSER1, R3HDM1, R3HDM2, RAB11FIP3, RACK1, RAD51B, RANBP10, RBFOX2, RBFOX3, RBL1, RBM14-RBM4, RBM26, RBM47, RBM6,
RBMX, RFX2, RHOA, RILPL1, RNASEH2B, RNF145, RORA, RPGRIP1L, RPL12, RPL13A, RPL15, RPL26, RPN1, RPRD2, RPS12, RPS3, RPSA, S100A10, S100A4, S100A6, SANBR, SBNO2, SCD, SCN9A, SERGEF,
SERINC3, SERP1, SERPINA2, SETD5, SH3PXD2A, SH3RF2, SHOC2, SIDT1, SIL1, SKIL, SLC12A2, SLC16A5, SLC1A5, SLC25A2, SLC35B1, SLC3A2, SLC41A2, SLC7A11, SLC7A5, SLC7A7, SMC6, SMIM14, SON, SORT1, SPTAN1,
SRFBP1, SSH2, ST3GAL2, ST6GAL1, ST6GAL2, ST8SIA4, STAG2, STAT6, STK38, STYXL1, SYNJ2, SYT1, TADA2A, TALDO1, TANK, TAOK1, TARS2, TASOR2, TBC1D22A, TBCK, TET1, TFPI, THADA, THSD7A, TKT,
TLN1, TMEM156, TMEM223, TMOD3, TMPO, TMSB10, TMTC2, TNPO1, TNRC6B, TNS3, TP53, TP63, TPI1, TPM4, TPX2, TRAM1, TRIM37, TRMT1L, TRPM7, TTC28, TUBA1B, TUSC3, TXNRD1, UBC, UBL4A,
USP37, USP4, USP47, VASP, VPS72, VTI1A, WDHD1, WDR26, WDR70, WWC3, WWTR1, XBP1, XPO1, XRN2, YPEL2, YWHAE, YWHAG, ZBTB20, ZBTB21, ZC3H14, ZMYND11, ZNF235, ZNF346, ZRANB3
